# CPC014 A549 24H-dm-100-10.0

Organism: Homo sapiens
Source: Enrichr library LINCS L1000 Chem Pert
Set type: genes differentially expressed after treatment with a drug or compound
Resource: https://clue.io/

Up-regulated or higher (47):
FBXO21, NPHP4, PNOC, NAV2, PIP, TCF12, DDX47, LY75, CCP110, FRZB, CYP4A11, ARID4B, MAP4K5, ARHGAP28, CDC14A, LEPR, UBR7, RADX, VAMP2, PRAF2, FAM234B, GAPDH, MAPRE3, PRR14, PYY,
TM4SF1, ALDH7A1, NBR1, IL16, PPIA, EDEM1, DNM1L, PATJ, GRM5, PPFIBP2, P2RY14, EHD2, MEIS3P1, NPY, IL22RA1, IDH3A, SFN, ERG28, AP2S1, RAB11FIP2, P2RY2, DCAF11

Down-regulated or lower (33):
DNAJC4, CCND3, ADCK2, DPY19L2P2, CEP135, CLDN11, SLC25A16, GNAS, STAMBP, ADCY2, GNA11, CORO1A, EPHB2, ASS1, HADHB, EPHX2, EHMT1, ATP2B2, ATRX, DNPH1, CCL19, KNOP1, MIR9-1HG, DEPDC5, NREP,
PLSCR1, GATA3, CCL5, CLDN7, AGRN, ZNF586, UTP25, ADD3
